trichostatin A-7245
Homo sapiens, Harmonizome dataset CMAP Signatures of Differentially Expressed Genes for Small Molecules

Set type: small molecule perturbation
Association: gene-small molecule associations by differential expression of gene following small molecule perturbation
Measurement: gene expression by microarray

Increased expression (100):
ST3GAL5, NFIL3, NRXN3, IRF6, ATP8A1, KLF2, GLS, TMEM47, PKP2, SERPINE1, CPM, MLF1, ADM, TUBB2B, GMPR, GPRC5A, CDKN1A, EFNB2, FYN, KIF5C, CRISPLD2, CCN2, DNAJC12, SH3GL3, INSIG1,
NEDD4L, CORO1A, RAB11FIP1, AGTR1, LMCD1, ABHD6, KCNJ2, ASMTL, KCNN1, ELOVL4, MAPRE2, PTCH1, MAP2K3, RGS4, CFAP69, AVPI1, FABP4, PCDH9, RGL1, SHROOM2, STK17B, PLK2, RAI2, TBPL1, RMC1,
CTH, DUSP10, TRAFD1, NHERF1, SLC25A44, HOXA1, GTF2B, STC1, TESK2, ABTB2, IL11, NR4A2, H1-10, PTGER4, DNAJB1, EPB41L5, SCML1, FGFR1, BMAL1, DUSP1, CXCR4, PI4K2A, STOM, AREG, CDC42EP3,
IGSF3, DNAJC6, H1-0, ZFP36, EFNA3, SERPINI1, BAIAP2, SLC30A1, CYB5R1, AQP3, RNF24, DUSP5, BAMBI, CCN1, DIPK1A, PTPN13, SYT1, PDE4DIP, GUCY1B1, TUFT1, NEAT1, PELI2, HBEGF, TAOK3, IRS2

Decreased expression (100):
- ADNP (activity dependent neuroprotector homeobox)
- ARSJ (arylsulfatase family member J)
- BCAR3 (BCAR3 adaptor protein, NSP family member)
- BHLHE41 (basic helix-loop-helix family member e41)
- BNC2 (basonuclin zinc finger protein 2)
- CASD1 (CAS1 domain sialic acid O acetyltransferase 1)
- CBR3 (carbonyl reductase 3)
- CLASP1 (cytoplasmic linker associated protein 1)
- COIL (coilin)
- CTCF (CCCTC-binding factor)
- CTDSP1 (CTD small phosphatase 1)
- CUL1 (cullin 1)
- DEPDC1 (DEP domain containing 1)
- DET1 (DET1 partner of COP1 E3 ubiquitin ligase)
- DOLK (dolichol kinase)
- DSN1 (DSN1 component of MIS12 kinetochore complex)
- EXOSC10 (exosome component 10)
- FJX1 (four-jointed box kinase 1)
- FOXA1 (forkhead box A1)
- FST (follistatin)
- GBX2 (gastrulation brain homeobox 2)
- GTF2IRD1 (GTF2I repeat domain containing 1)
- HAS2 (hyaluronan synthase 2)
- HMGA2 (high mobility group AT-hook 2)
- INHBB (inhibin subunit beta B)
- INPP5E (inositol polyphosphate-5-phosphatase E)
- INPPL1 (inositol polyphosphate phosphatase like 1)
- ITPKB (inositol-trisphosphate 3-kinase B)
- KAT6B (lysine acetyltransferase 6B)
- KEAP1 (kelch like ECH associated protein 1)
- KIF15 (kinesin family member 15)
- LANCL2 (LanC like glutathione S-transferase 2)
- LIF (LIF interleukin 6 family cytokine)
- LMNB1 (lamin B1)
- LPAR1 (lysophosphatidic acid receptor 1)
- LRFN4 (leucine rich repeat and fibronectin type III domain containing 4)
- MEPCE (methylphosphate capping enzyme)
- MMACHC (metabolism of cobalamin associated C)
- MSL1 (MSL complex subunit 1)
- MTIF2 (mitochondrial translational initiation factor 2)
- NFIC (nuclear factor I C)
- NFKB1 (nuclear factor kappa B subunit 1)
- NME6 (NME/NM23 nucleoside diphosphate kinase 6)
- NMI (N-myc and STAT interactor)
- NR1H2 (nuclear receptor subfamily 1 group H member 2)
- NSD1 (nuclear receptor binding SET domain protein 1)
- NSMAF (neutral sphingomyelinase activation associated factor)
- NUAK1 (NUAK family kinase 1)
- NUP62 (nucleoporin 62)
- PAGR1 (PAXIP1 associated glutamate rich protein 1)
- PARP4 (poly(ADP-ribose) polymerase family member 4)
- PCNT (pericentrin)
- PHF11 (PHD finger protein 11)
- PLPP3 (phospholipid phosphatase 3)
- PMM2 (phosphomannomutase 2)
- POLR3E (RNA polymerase III subunit E)
- PRCC (proline rich mitotic checkpoint control factor)
- QRICH1 (glutamine rich 1)
- RBM23 (RNA binding motif protein 23)
- RBM39 (RNA binding motif protein 39)
- RBM4B (RNA binding motif protein 4B)
- RCC1L (RCC1 like)
- RIN2 (Ras and Rab interactor 2)
- RPRD2 (regulation of nuclear pre-mRNA domain containing 2)
- SCAF8 (SR-related CTD associated factor 8)
- SCO2 (synthesis of cytochrome C oxidase 2)
- SERPINH1 (serpin family H member 1)
- SETMAR (SET and mariner transposase domain methyltransferase)
- SIM2 (SIM bHLH transcription factor 2)
- SLC14A1 (solute carrier family 14 member 1 (Kidd blood group))
- SLC39A1 (solute carrier family 39 member 1)
- SMA4
- SMAGP (small cell adhesion glycoprotein)
- SNUPN (snurportin 1)
- SPHK1 (sphingosine kinase 1)
- SREK1 (splicing regulatory glutamic acid and lysine rich protein 1)
- SRSF4 (serine and arginine rich splicing factor 4)
- STRN4 (striatin 4)
- STXBP3 (syntaxin binding protein 3)
- TAF5 (TATA-box binding protein associated factor 5)
- TCEAL1 (transcription elongation factor A like 1)
- TCERG1 (transcription elongation regulator 1)
- TGFB1I1 (transforming growth factor beta 1 induced transcript 1)
- TMPO (thymopoietin)
- TOE1 (target of EGR1, exonuclease)
- TRIB3 (tribbles pseudokinase 3)
- TSSC4 (tumor suppressing subtransferable candidate 4)
- TUBGCP5 (tubulin gamma complex component 5)
- UBL4A (ubiquitin like 4A)
- UBXN8 (UBX domain protein 8)
- VEGFC (vascular endothelial growth factor C)
- WARS2 (tryptophanyl tRNA synthetase 2, mitochondrial)
- YARS2 (tyrosyl-tRNA synthetase 2)
- ZC3H4 (zinc finger CCCH-type containing 4)
- ZNF282 (zinc finger protein 282)
- ZNF32 (zinc finger protein 32)
- ZNF532 (zinc finger protein 532)
- ZNF562 (zinc finger protein 562)
- ZNF692 (zinc finger protein 692)
- ZZZ3 (zinc finger ZZ-type containing 3)
